BRD-A26002865_V4877_ASC_24.0_h_10.0_um
Homo sapiens, Harmonizome dataset LINCS L1000 CMAP Signatures of Differentially Expressed Genes for Small Molecules

Set type: small molecule perturbation
Association: gene-small molecule associations by differential expression of gene following small molecule perturbation
Measurement: gene expression by L1000 assay

Increased expression (203):
BIRC2, H3-3B, DHRS2, IL1B, IER5, OLFML2A, TNPO1, ING3, H3C10, BPGM, TCERG1, PTBP2, LUC7L3, RAE1, HBEGF, TUFT1, MED13, H2AC6, BIRC3, LIF, TRIM36, H4C8, TSC22D1, FAM13B, ANKRD12,
DDB2, SAFB2, H2AC8, PER2, SOX9, CXCL13, YKT6, EZH2, KHDC4, GNPDA1, CD83, 1060P11.3, OASL, H1-2, CHI3L2, BTG3, RCAN1, NXF1, RBM39, HLA-DQB1, KRT17, FRZB, BRD2, CXCL3, ITM2A,
STX1A, H2BC10, VCAM1, DDX39A, INTS6, S100P, RSRC2, CLK4, NFKBIA, DDIT3, CYP1A1, FGF13, RBM22, TKTL1, S100A8, MCOLN1, RSL1D1, MAFF, PCF11, SRSF7, SRPK2, RYBP, AKAP8L, DDX10, HLA-DQA1,
PPP1R15A, H2BC8, IRF1, NR4A2, UPP1, DLX2, JUN, CCL2, DUSP1, ATF3, GEM, CCL20, NR1D2, UPF3B, H2BC7, FNBP4, NCAM1, PTTG1, SLC35G2, CCN1, SELE, TIPARP, EGR2, H2BC21, NR4A1,
KLF4, KLF10, SIRT1, MAP2K3, ROBO1, NFYC, SMIM7, NCK1, TERF2IP, CKS2, UBE2H, ICAM1, PADI2, CNOT4, BHLHE40, LYST, THUMPD2, TEX10, TNFAIP3, PPM1D, EPHA2, BAMBI, RELB, NFKBIB, HDAC9,
IGL, CD24, USP15, BPTF, SCGB2A2, H2BC6, TRA2B, SNHG32, CHIC2, DNAJB4, FOSB, PHIP, JUNB, MMP9, IL6, SQSTM1, DDX56, TGFB2, CXCL8, MKLN1, CYLD, TRBC1, IER3, ALKBH1, H2BC5,
NFE2L2, CDKN1C, SOD2, KYNU, PSPC1, YTHDC1, KCTD5, MARCHF6, GADD45A, GCH1, ZFP36, CDKN2AIP, TRMT13, ZNF451, RIOK3, H2AC11, GPATCH8, TNFAIP2, HES1, GADD45B, LTF, CXCL2, PDLIM5, JMJD6, PHLDA1,
NELL2, S100A9, CCNL1, DUSP14, SPAG9, CPE, TP53BP2, CLU, EGR1, KIDINS220, IFIH1, PARP12, ARID4B, IFRD2, KRT15, ETNK1, PILRB, FOS, ABAT, IFRD1, SMC4, IER2, IGKC, C2CD5, EGFR,
H2BC9, TUT7, TICAM1

Decreased expression (168):
ABHD2, ACLY, ACSL1, AK4, ALDOC, ALOX5AP, ANXA4, APMAP, APOC1, ASAH1, BIN1, BLVRA, BNIP3, CALU, CCDC92, CDK2AP1, CEBPA, CETN2, CKAP4, CNDP2, CNPY2, CPM, CRIP1, CST3, CTSH,
CTSL, CTSZ, CYB5A, CYP2B7P, CYP4B1, DDIT4, DDX3Y, DHCR24, DKK1, DNASE1L1, DPYSL2, DUSP4, ECI2, EFEMP2, EGLN3, EIF1AY, EIF4EBP1, ENDOD1, ENG, ENO2, FADS1, FAM114A1, FASN, FGG, FKBP1A,
G6PD, GHR, GNAI2, GNPTAB, GNS, GPC4, GSTP1, GYG2, HEBP2, HMGB3, HOPX, HOXA10, HS3ST1, HSP90B1, HSPA8, IDH2, IDS, IFITM1, IFITM2, IMPA2, INSIG1, IRAK1, ITGA4, ITGBL1, KBTBD11,
KDELR2, KDELR3, KDM5D, LAMC1, LAMP5, LAPTM4B, LDOC1, LIPA, LOX, LPCAT1, LRP10, LSP1, LYZ, MAP4, MFAP5, MGST3, MLEC, MME, MMP12, MS4A4A, MTHFD2, MYC, MYH10, NAP1L1, NETO2,
NME4, NT5DC2, NXN, OAT, P4HA1, P4HA2, P4HB, PCBD1, PDIA6, PFKFB3, PGK1, PGM1, PPIC, PPP1R3C, PRAF2, PRDX4, PTGIS, PXMP2, RAB31, RASSF2, RCN1, RHOQ, RNASE1, RNASET2, RPS4Y1,
RPS6KA2, RTL8C, SCARB1, SCD, SELENOP, SEPTIN11, SERPINE1, SERPINH1, SFTPC, SLC1A1, SLC25A6, SLC39A8, SNN, SORL1, SPARC, SPCS3, SPON1, SPON2, SRPX2, STS, TBC1D16, THBS2, TKT, TLCD3A, TMED2,
TMEM109, TMEM164, TMEM230, TNS1, TPM2, TSKU, TSPAN13, TSPAN3, TUBB, TWF2, TXNL4A, TYRP1, UCHL1, VCAN, VKORC1, WFDC1, WFDC2, XPOT
